# CPC017 SKB 24H-gbr 13069 dihydrochloride-10.0

Organism: Homo sapiens
Source: Enrichr library LINCS L1000 Chem Pert
Set type: genes differentially expressed after treatment with a drug or compound
Resource: https://clue.io/

Up-regulated or higher (66):
IFT20, SLC29A1, ARHGAP28, HAVCR1, PLXNA1, NPY4R, TAF7L, DTNA, ZNF83, GNAI3, NPDC1, NET1, DOHH, PLSCR2, SRC, ABCA6, CASP1, SOD2, RNASEH2A, PODXL, ACKR4, APOA1, SLC3A2, PODNL1, P4HA2,
ZWILCH, SLC38A7, SNAPC3, GBE1, MPP3, RHOV, NPAS2, ITIH4, SLC22A1, BBS4, ARSD, MOCS2, ATP8B2, RFPL2, FN1, POLR1C, POLR3F, RFX1, SSTR3, SLC30A10, KCNK15, PLXNB1, SMC4, INHBE, SPINK2,
HSP90B1, ABHD4, AAGAB, PLXDC1, DDR2, NUBP2, SRPK3, DNAH3, BNC2, MMP1, SPICE1, NQO2, CACNA1I, SLC38A6, SERPINB3, ALDH6A1

Down-regulated or lower (92):
- AASDHPPT (aminoadipate-semialdehyde dehydrogenase-phosphopantetheinyl transferase)
- ABCF3 (ATP binding cassette subfamily F member 3)
- ACAP1 (ArfGAP with coiled-coil, ankyrin repeat and PH domains 1)
- ADCY2 (adenylate cyclase 2)
- ADSS2 (adenylosuccinate synthase 2)
- AGBL5 (AGBL carboxypeptidase 5)
- ALX3 (ALX homeobox 3)
- AMIGO2 (adhesion molecule with Ig like domain 2)
- APOC4 (apolipoprotein C4)
- APOOL (apolipoprotein O like)
- AQP1 (aquaporin 1 (Colton blood group))
- ARHGAP35 (Rho GTPase activating protein 35)
- ASGR2 (asialoglycoprotein receptor 2)
- ASH1L (ASH1 like histone lysine methyltransferase)
- ATXN7L1 (ataxin 7 like 1)
- AZGP1 (alpha-2-glycoprotein 1, zinc-binding)
- BCL7B (BAF chromatin remodeling complex subunit BCL7B)
- BIRC2 (baculoviral IAP repeat containing 2)
- BRCA2 (BRCA2 DNA repair associated)
- CACNB1 (calcium voltage-gated channel auxiliary subunit beta 1)
- CADM3 (cell adhesion molecule 3)
- CALCB (calcitonin related polypeptide beta)
- CALCRL (calcitonin receptor like receptor)
- CCDC22 (CCC complex scaffolding subunit CCDC22)
- CCL5 (C-C motif chemokine ligand 5)
- CDH6 (cadherin 6)
- CDHR1 (cadherin related family member 1)
- CDK2 (cyclin dependent kinase 2)
- CHRNG (cholinergic receptor nicotinic gamma subunit)
- COPS8 (COP9 signalosome subunit 8)
- CRY2 (cryptochrome circadian regulator 2)
- DBP (D-box binding PAR bZIP transcription factor)
- DDX19A (DEAD-box helicase 19A)
- DDX27 (DEAD-box helicase 27)
- DLEC1 (DLEC1 cilia and flagella associated protein)
- DLG3 (discs large MAGUK scaffold protein 3)
- DSP (desmoplakin)
- EPS8 (EGFR pathway substrate 8, signaling adaptor)
- FMO2 (flavin containing dimethylaniline monoxygenase 2)
- GABRG2 (gamma-aminobutyric acid type A receptor subunit gamma2)
- GPAA1 (glycosylphosphatidylinositol anchor attachment 1)
- GUCY1B1 (guanylate cyclase 1 soluble subunit beta 1)
- GYS1 (glycogen synthase 1)
- HDC (histidine decarboxylase)
- HHLA1 (HHLA1 neighbor of OC90)
- IKBKE (inhibitor of nuclear factor kappa B kinase subunit epsilon)
- ITGB3 (integrin subunit beta 3)
- LAMA3 (laminin subunit alpha 3)
- LINC01565 (long independently transcribed non-coding RNA 1565)
- MAPKAPK5 (MAPK activated protein kinase 5)
- MAPKBP1 (mitogen-activated protein kinase binding protein 1)
- MNAT1 (MNAT1 component of CDK activating kinase)
- NFE2L2 (NFE2 like bZIP transcription factor 2)
- NPBWR2 (neuropeptides B and W receptor 2)
- NR2F6 (nuclear receptor subfamily 2 group F member 6)
- NTRK2 (neurotrophic receptor tyrosine kinase 2)
- NUP133 (nucleoporin 133)
- OR10J1 (olfactory receptor family 10 subfamily J member 1)
- PCLAF (PCNA clamp associated factor)
- PGRMC1 (progesterone receptor membrane component 1)
- PIN1 (peptidylprolyl cis/trans isomerase, NIMA-interacting 1)
- PLEKHJ1 (pleckstrin homology domain containing J1)
- PLK1 (polo like kinase 1)
- PMM2 (phosphomannomutase 2)
- PMP22 (peripheral myelin protein 22)
- PNLIPRP2 (pancreatic lipase related protein 2 (gene/pseudogene))
- PROM1 (prominin 1)
- PSMD4 (proteasome 26S subunit ubiquitin receptor, non-ATPase 4)
- PTK2B (protein tyrosine kinase 2 beta)
- QTGAL (queuosine-tRNA galactosyltransferase)
- RAB27A (RAB27A, member RAS oncogene family)
- RAP1GAP (RAP1 GTPase activating protein)
- RARB (retinoic acid receptor beta)
- RBM15B (RNA binding motif protein 15B)
- RBM6 (RNA binding motif protein 6)
- RBPJ (recombination signal binding protein for immunoglobulin kappa J region)
- RETREG2 (reticulophagy regulator family member 2)
- SGF29 (SAGA complex associated factor 29)
- ST3GAL6 (ST3 beta-galactoside alpha-2,3-sialyltransferase 6)
- TAF4 (TATA-box binding protein associated factor 4)
- TBC1D1 (TBC1 domain family member 1)
- TCERG1 (transcription elongation regulator 1)
- TOMM70 (translocase of outer mitochondrial membrane 70)
- TSC22D3 (TSC22 domain family member 3)
- USP1 (ubiquitin specific peptidase 1)
- ZNF783 (zinc finger protein 783)
- ZNF79 (zinc finger protein 79)
- ZNF839 (zinc finger protein 839)
- ZNHIT2 (zinc finger HIT-type containing 2)
- ZNHIT6 (zinc finger HIT-type containing 6)
- ZSCAN12 (zinc finger and SCAN domain containing 12)
- ZYX (zyxin)
